BD-98-TG79_0.1uM
Homo sapiens, Harmonizome dataset NIBR DRUG-seq U2OS MoA Box Gene Expression Profiles

Dose=0.1uM, Glipizide, K(ATP) Channel Blockers targeting KCNJ11, ABCC8, ABCC9 (Novartis, 3478)

Link: https://pubchem.ncbi.nlm.nih.gov/compound/3478
Set type: drug perturbation
Association: gene-drug perturbation associations by differential expression of gene following drug perturbation
Measurement: gene expression by RNA-seq

Increased expression (19):
- UQCR10 (ubiquinol-cytochrome c reductase, complex III subunit X)
- MYL2 (myosin light chain 2)
- WDR13 (WD repeat domain 13)
- NDUFS8 (NADH:ubiquinone oxidoreductase core subunit S8)
- OAZ1 (ornithine decarboxylase antizyme 1)
- COX6A1 (cytochrome c oxidase subunit 6A1)
- TM9SF4 (transmembrane 9 superfamily member 4)
- NDUFV3 (NADH:ubiquinone oxidoreductase subunit V3)
- EDF1 (endothelial differentiation related factor 1)
- ELOB (elongin B)
- RPS18 (ribosomal protein S18)
- RPL28 (ribosomal protein L28)
- HSPB1 (heat shock protein family B (small) member 1)
- LGALS1 (galectin 1)
- GSTP1 (glutathione S-transferase pi 1)
- NDUFS6 (NADH:ubiquinone oxidoreductase subunit S6)
- SNRPD2 (small nuclear ribonucleoprotein D2 polypeptide)
- RPL36A-HNRNPH2 (RPL36A-HNRNPH2 readthrough)
- PSMB3 (proteasome 20S subunit beta 3)
